# Lipopolysaccharide E. Coli O55:B5-1.25 mg/kg in Saline-Rat-Kidney-5d

Organism: Rattus norvegicus
Source: Enrichr library DrugMatrix
Set type: genes differentially expressed in rat or human cells and tissues after a compound
Resource: https://ntp.niehs.nih.gov/drugmatrix/

Up-regulated or higher (289):
Abi1, Adora3, Aif1, Akt1, Ankrd13c, Anpep, Ap2m1, Aph1a, Apobec1, Apoe, Arap1, Arf4, Arhgap27, Arhgdib, Arrb2, Atf3, Atp5mc2, Atp6ap2, B3galnt1, Banf1, Bckdk, Btg2, C17h6orf62-ps1, C1qa, C1qb,
C1qc, C3, Capn15, Ccl5, Cd37, Cd48, Cd53, Cd74, Cdc42, Cebpd, Cfl1, Cggbp1, Chd4, Chst10, Churc1, Cisd1, Clcn1, Clec4a, Clec4a3, Clic2, Cltc, Cnpy3, Copa, Cops4, Coro1b,
Coro7, Cotl1, Cp, Csrp1, Ctdsp1, Ctla2a, Ctss, Ctsz, Cxcl10, Cxxc5, Cyp2e1, Dcn, Dennd5a, Depp1, Dhtkd1, Dnpep, Dock8, Dstn, Dusp7, Eef1g, Eef2, Ehd1, Emc10, Etnk1, Faap24,
Fbln5, Fcgr1a, Fcgr3a, Fermt3, Fgl2, Fkbp1a, Flna, Fzd5, Gabarap, Gadd45a, Gamt, Gatm, Gclm, Gda, Ghdc, Glb1, Glmp, Glod5, Gmfg, Gnb1, Golga7, Gpnmb, Gpsm3, Gpx3, Grn,
H1f0, Hck, Herpud1, HIST1H4B, Hmga2, Hmox1, Hnrnpk, Hopx, Hprt1, Hsd11b2, Hspa4, Ibsp, Ifngr1, Igfbp5, Igsf11, Il16, Il18, Inhbe, Itgb2, Itm2c, Ivns1abp, Jun, Kiaa1191, Pnp, Lamp1,
Lamtor1, Laptm5, Lcn2, Lcp1, LOC100910973, LOC120101643, Lrpap1, Ltbp4, Ly86, Lyl1, Lyz2, Macroh2a1, Maf, Maf1, Manba, Map3k12, Marcks, Mob1a, Mrps5, Myh9, Myo9b, Naaa, Ndel1, Ndrg1, Nedd4,
Nek7, Nherf1, Ninj1, Nlgn2, Nop53, Npc2, Npm1, Nr1h4, Odc1, Ostf1, P2ry6, P4hb, Pabir1, Pacsin2, Pccb, Pdia3, Peli1, Per1, Pgap2, Pgk1, Phb2, Pigr, Pik3cd, Pklr, Plac8,
Plat, Plbd2, Plcg1, Pnrc1, Polr2g, Popdc2, Ppfibp1, Ppp1r18, Ppp1r9b, Ppp2r1b, Prelid1, Prex1, Prkar2a, Prr13, Prss8, Psma1, Psme1, Psme2, Ptpn18, Ptpn6, Ptpro, Pttg1ip, Pyroxd2, Rab8b, Rack1,
Ranbp1, Rapgef5, Rassf4, Rb1, Retsat, RGD1561181, Rhog, Rin2, Rpl10, Rpl10a, Rpl12, Rpl23, Rpl39, Rps10, Rps15, Rps19, Rps20, Rps6, Rpsa, RT1-Da, RT1-DMb, Scamp2, Sdcbp, Selenof, Selenop,
Selenow, Serp1, Serping1, Sert1, Sf3b2, Sgta, Sh3bgrl3, Skap2, Slc37a4, Slc3a1, Slc6a8, Slc7a12, Slco2b1, Snx3, Snx5, Sod1, Sod2, Spp2, Sptbn1, Stk10, Swi5, Tagln, Tagln2, Tbc1d2b, Thada,
Tln1, Tmed10, Tmed2, Tmem134, Tmem14c, Tmem176a, Tmem50a, Tmem51, Tmlhe, Tob2, Tpm4, Tprg1l, Tpt1, Tsc22d1, Tuba1b, Tubb5, Txn1, Txnip, Tyrobp, Uap1l1, Ube2b, Ucp2, Uhrf2, Unc93b1, Use1,
Uso1, Usp2, Vdac2, Vdac3, Vdr, Vmp1, Vps25, Vsir, Wbp2, Wdr1, Wipf1, Xylb, Zfp36, Znrf1

Down-regulated or lower (311):
Idh3g, Tmem183a, Ran, Tbce, Abcb6, Ldhd, Ndufa3, Ndufs2, Cnot7, Lhpp, Babam2, Zfp110, Dao, Cmbl, Bola1, Acbd3, Clk3, S100a4, Cox14, Rras2, Fst, C18h18orf32, Ldhal1, Dst, Pck1,
Mrpl28, Coa5, Prodh1, Slc22a5, Irak1, Ehhadh, Kmt5a, Fh, Mrps25, Slco1a8, Mrpl15, Adi1, Ndufa5, Setd3, Sult1c2a, Inmt, Atp6v0e2, Pgrmc1, Higd2a, Slco1a1, Clybl, Pcca, Rrp7a, Ptcd3, Nr0b2,
Cndp1, Pah, Timm21, Bsg, Rida, Trappc1, Echs1, Jade1, Rhoc, Psmb3, Lypla1, Bcap31, Ppcs, Bmp4, Msrb1, Slc22a18, Itprid2, Fam120a, Grhpr, Decr1, Cpt1a, Eif4e, Ahcy, Cstb, Tmpo,
Scoc, Bkgd, Bloc1s2, Gstt3, Fuom, Ctsd, LOC690109, Lias, Cx3cl1, Timm13, Sdc2, Igfbp3, Fbp1, Gsta2, Agxt2, Upb1, Hsbp1, Isyna1, Uqcrh, Atp5f1c, Kcna2, Psmd2, Smad5, Wdfy1, Fads1,
Rnls, Tmem150a, Dpp7, Apcs, Dio1, Acadl, Cyp4a8, Pef1, Tmed4, Pxmp2, Ceacam9, Rfk, Tbca, Tsen15, Cdh1, Mtarc2, Rpl6, Cul3, Krt7, Aqp7, Ppfia4, Psmd4, Sar1b, Rbp1, Calb1,
Uqcrc2, Prph, Mcrip2, Anp32a, Ndufb7, Slc22a12, Eif2s1, Mdh2, Ivd, Arpc1a, Calml4, Folr1, Slc25a4, Mapkap1, Cox7b, Esd, Mesd, Atp6v0b, Fam20c, Cxcl16, Araf, Gal, Eci3, Aadat, Col2a1,
Gpha2, Dpp4, Bdh2, Ca2, Anapc11, Prodh2, Crym, Iah1, Ciao2a, UGT1A6, Fn3k, Rps3a, Hacl1, PTHR1, Akr7a3, Smagp, Etfb, Mrpl43, Stmn1, Acox1, Chd1l, G0s2, Cryz, Sertad1, Umod,
Hddc3, Scnm1, Slc25a30, Park7, Degs1, Rps17, Nipsnap1, Rhoa, Lamtor2, Timm10, Hmgn3, Mrpl30, Prdx1, Septin4, Atp5mf, Slc39a8, Cth, Tmem252, Scp2, Cyb5a, Ldhb, Aifm1, Cisd2, Rab17, Nptxr,
Atp5f1a, Auh, Gclc, Kmo, Pgap6, Ndufb11, Clcnka, Tmem205, Grpel1, Nfib, Nit1, RGD1564906, Hadhb, Slc19a1, Fth1, Nudt4, Fxyd2, Cpd, Clp1, Ggh, Gstp1, Tmed9, Fahd2a, Rpl32, Atp5po,
Khk, Mrps23, Aldh6a1, Gc, Akr1b1, Gstm1, Gsta3, Mgst1, Tceal9, Acsm2, Defb1, Acadm, Hspa8, Fmo3, Fmc1, Ndufa10l1, Atp5mc1, Thnsl2, Gbe1, Gars1, Luc7l2, Samm50, Rexo2, Galm, Cox19, Hspe1,
Sult1a1, LOC100125365, Slc4a4, Atp5pb, Rpl29, Cycs, Rnf139, Comt, Mgat4b, Podxl, Acaa2, Haao, Espn, Itpa, Tmem256, Vps51, Tns1, C5h1orf210, Nop10, Slc6a18, Chpt1, Kctd6, Mrpl16, G6pc1, Taldo1,
Sorbs1, Acat1, Pacc1, Kgd4, Uqcc2, Palm2akap2, Pth2r, Tln2, Pfdn1, Akr1a1, Aldh3a2, Ubqln1, Mrps35, Mpc1, Enpep, Gpm6a, Ppp2cb, Cdhr5, Ptgds, Lactb2, Id3, Atp1b1, Hmgn1, Mif, Urm1,
Sdhb, Ndufb8, Aspa, Tmem126a, LOC302085, Lrp2, Vps29, Tff3, Mpp1, Ciapin1
